Organism: Rattus norvegicus
Source: Enrichr library Aging Perturbations from GEO
Set type: genes differentially expressed between older and younger samples
Resource: http://www.ncbi.nlm.nih.gov/geo/

Up-regulated or higher (330):
Rps18 Rpl13a mt-Co2 H19 Chrna1 B2m Hsp90ab1 Psma3 RT1-A2 Vps29 Gng5 Scn1b Prkag1 Psmc4 Stk10 Tpm4 Dcn Tsc22d1 Map1lc3b Uqcc2 RT1-Cl Nnt Zc3h4 Eif4g2 C4b
RT1-Da Rpl10 Rpl23a-ps20 Inf2 Lmna Capg Rt1-ec2 Atic Rps7 Ncam1 Mmp13 LOC688090 Plin2 Tnc Cuta Tuba4a Tra2b Emp1 Aldoa Picalm Serbp1 Papss1 Itga1 Myh7 Calm3
Rpl41 Csrp3 Kars1 Mybpc1 Fat1 Spry1 Fth1 Ratnp-3b Neb Rpl15 Psmb8 Naca Prdx3 Hnrnpa2b1 Cfl1 Arf4 Hbbl1 Hnrnpab Slc25a11 Pdlim1 Slc25a3 Msx1 Lgals3 Mgst1 Mrfap1
Eef1a2 Tomm20 Eloc RT1-T24-4 Rpsa Rab12 Cox6a2 Psmb4 Tnnt3 Atp5f1a Prkar1a Cstb Atp2a1 Eef1a1 Srsf2 Acadl Actn2 Rnase4 H3f3b Cd200 Pnrc2 Lyz2 Cpt1a Aph1a Ddx39b
mt-Nd5 Txnip Klhl41 Myl12a Gadd45a Eif4e Tmed2 Hbb-b1 Aco1 Asb2 Eef2 Rpl39 mt-Co1 Rpl19 Dcaf6 Lum Asph RT1-CE12 Ccl2 Tkt Lamc1 Polr2h Ate1 Ddx3x Fabp4
Cd36 LOC100362543 Ybx3 Stmp1 Rpl28 Acaa2 Tmsb10 Trim54 Gdi2 Pcsk6 Capza1 Psmc2 Idh3g Myf6 Atp5f1d Tnn Actg1 Traf3ip2 Eif2s3 Flnc Ctsl Ppp1cb Ece1 Rhob Ibsp
Hspb6 Aqp1 Ctsb Ech1 S100a10 Pdk4 Ptov1 Rpl30 Pcbp4 Cd59b Rbmx Dynll1 Ankrd1 Ercc1 mt-Atp6 Rpl18a Vat1 S100a8 Hnrnpa3 RT1-CE15 Rpl24 LOC100362049 Creg1 RT1-CE16
Grn Rpl8 Gpx4 Plec Sri Snrnp70 Napa Itga7 Rps26 Alas2 Sparcl1 Hspa8 Rps17 Atp5f1c Tnni1 Gja1 Pik3cd Sec61b Rps6 Rpl14 Psmc5 Glul Stmn1 Bax mt-Nd2
Spp1 Myl2 HNRNPA3-PS1 Itm2b Rpl27 Ywhag Rps29 Micos13 Ccn1 Apoe Rps2 Myh1 Serinc3 Sec11a Atp6v1d Rap1b Ckm Eif4a2 Ubc Pdlim3 Pitpna Sdc2 RT1-DMb Rpl18 Tars1
Cav1 Postn Cfd Rps15 Nrbp1 Tubb5 Frmd6 Cluh Arf1 Plpp1 Cd53 Cst3 Aifm1 Ndrg2 Kpnb1 Tpt1 Eef1g Tmem59 Ldha Ssr4 Hnrnpk Tnnc2 Myh6 Atp6v1f Ahnak
LOC100361259 Sart3 Dapk2 Bcat2 Srpx Ywhaz Xpnpep1 Myog Rpl26 Nckap1 Csde1 Hmox1 Ak3 Rps11 Cox7a2 LOC100361879 Plpp2 Psmc1 Ugdh Csrp1 Npm1 Rab11a Acta2 Nexn Plod3
Gyg1 Ccng1 H2az1 Fn1 Cryab Ctss Fhl2 Gng11 Acta1 Vps52 Hspb1 Il6 Tmbim6 Rpl37 Fabp3 Cct3 Rpl5 Arf6 Clu Ap2m1 Cebpb Prss35 Sirt2 Ifitm3 Hsp90b1
Ptma Myl1 Rhoa Hmgb2l2 Vcp Ppp2ca Pgk1 Cd63 Litaf Cops8 Tmsb4x Ampd3 Pttg1ip Psap Txn2 Cpz Eif2b2 Cops7a Tspan3 Cd74 Cd48 Calm2 Nudt4 Fcgr2al1 Pygm
Oat Smpx Myl3 Elob Col1a2 Des

Down-regulated or lower (269):
Acan, Akr1a1, Alpl, Anxa2, Anxa5, Anxa6, Apoa4, Aprt, Arfgap2, Atp1b3, Atp5mc1, Atp5mc2, Atp5pb, Atp5pd, Atp5po, Atp6v0c, Auh, Aurkaip1, Basp1, Bglap, Bgn, Blmh, Blvra, Calm1, Calu,
Capn6, Cbfb, Cbx1, Ccnd2, Ccnl1, Cdc37, Cdc42, Cdk4, Cgref1, Cnn3, Col11a1, Col1a1, Col2a1, Col3a1, Col5a1, Col5a2, Copz1, Cox4i1, Cox4i2, Cox6a1, Cox7a2l, Cox7b, Cox8a, Coxfa4l2, Cpe,
Crip2, Crp, Crtap, Csf2rb, Csrp2, Ctbp1, Ctdsp1, Ctsk, Cyp2b2, Dad1, Dusp1, Dynlrb1, Egr1, Eif4ebp1, Eif5b, Eno1, Fabp5, Fau, Fdps, Fkbp11, Fos, Fstl1, Ftl1, G6pd, Gapdh,
Gda, Ggcx, Gnai2, Gnas, Gng10, Gpx3, Grb10, Gstm2, H2AFX, Hdlbp, Hnrnpf, Hnrnpu, Hras, Hsp90aa1, Hspd1, Hspe1, Id3, Igf2r, Igfbp6, Insig1, Jtb, Jun, Kank2, Kctd13, Klf4,
Klf6, Klf9, Lgals1, Lgals9, LOC100362110, LOC100363106, LOC100363434, Rps24l7, Rpl19l4, LOC100366233, LOC361942, LOC499182, LOC499355, LOC501503, Ndufs6, LOC687048, Zfp106, Cox6b1, Lox, Lrrc59, Lta4h, Lxn, Mdh2, Mfge8, Mgp,
Mif, Mmp14, Mogs, mt-Co3, mt-Cytb, mt-Nd4, Mt1a, Mt2, Myadm, Myh4, Myl6, Myl6b, Ndufa6, Ndufb3, Ndufb4, Ndufb5, Ndufb8, Ndufc1, Nedd4, Nek7, Nme2, Oaz1, Olr1469, P3h4, P4ha1,
Nupr1, Pabpc4, Park7, Pcna, Pcolce, Pdia3, Pdia4, Pdia6, Pdpn, Pfn1, Pkm, Plcg1, Plekha1, Plod1, Plod2, Pmepa1, Pomp, Ppia, Ppib, Ppif, Ppp1ca, Ppp1cc, Psat1, Psmb1, Psmb2,
Psmd11, Psme1, Ptgis, Pth1r, Ptk2, Ptms, Ptp4a2, Rab11fip3, Rack1, Rad18, Rcn3, Rgcc, RGD1562409, Rpl12l2, Rpl11, Rpl22, Rpl23, Rpl27a, Rpl31, Rpl36, Rpl36al1, Rpl4, Rpl6, Rpl7a, Rpl9,
Rplp0, Rplp2, Rpn2, Rps12, Rps14, Rps15a, Rps16, Rps19, Rps23, Rps27a, Rps27l, Rps3, Rps3a, Rps5, Rps8, Rps9, S100a4, Scamp2, Scd, Sec31a, Serinc1, Serpine1, Serpinh1, Sh3gl1, Skic2,
Slc25a4, Slc25a5, Slc3a2, Snrpb, Sparc, Sptan1, Srsf11, Sult5a1, Taf10, Taf6, Tcn2, Tgfb1, Tgfb3, Timp1, Timp2, Tma7, Tmed10, Tmem214, Tnni2, Tpm1, Tpm2, Tpst2, Triobp, Tspo, Tuba1a,
Tuba1c, Uba52, Ubb, Ube2a, Ube2i, Ube2j2, Unc5b, Use1, Usp19, Vamp3, Vcan, Vim, Vps4a, Ybx1, Yipf3, Ywhah, Zfp36, Zfp36l1, ZH16

Set: Rat femur 26 weeks vs 52 weeks GDS509 aging:269
Study: GDS509
